# Mouse liver 6 months vs 26 months GSE20426 aging:376

Organism: Mus musculus
Source: Enrichr library Aging Perturbations from GEO
Set type: genes differentially expressed between older and younger samples
Resource: http://www.ncbi.nlm.nih.gov/geo/

Up-regulated or higher (323):
1110059G10Rik, 1700028N14Rik, 2310043M15Rik, 2610028L16Rik, 2700079J08Rik, 4921511I17Rik, 4930415O11Rik, 4930480G23Rik, 4933439N14Rik, 6720475J19Rik, AA409587, AB124611, Abcc9, Acnat2, Adam11, Adamdec1, Adamts1, Adgre1, Adgre4, AI132709, Aif1, Amd1, Apcs, Apoa4, Apol9b,
Aqp1, Arhgap33, Arhgap6, Asns, Atp11a, AU020206, AU021760, AU022331, Axl, Basp1, BC027231, BC094435, Bfsp1, Blnk, Blvrb, Btk, C1qa, C1qb, C1qc, Cacng3, Capn8, Ccl3, Ccl6, Cd207, Cd274,
Cd300ld, Cd38, Cd3g, Cd44, Cd48, Cd52, Cd5l, Cd68, Cd74, Cd79a, Cd79b, Cdk5rap1, Cfd, Cfp, Chga, Cidea, Clca1, Cldn10, Clec1b, Clec4a3, Clec4f, Clec7a, Clmb, Coro1a, Cpne8,
Crygn, Csad, Csf1r, Csprs, Ctcflos, Ctif, Ctla2a, Ctla2b, Ctss, Cxcl13, Cyb561, Cyba, Cybb, Cyp26a1, Cyp2b9, Cyp4f16, D230019N24Rik, Dbp, Derl3, Dmrta1, Dnajc12, Dpy19l3, Dusp4, Ear12, Ehbp1l1,
Lbp, Eme1, Erdr1x, Etfbkmt, Evi2b, F630007L15Rik, Fabp5, Fabp7, Fam241a, Fbxo21, Fcer1g, Fcgr3, Fcgr4, Fcna, Fitm1, Fmnl2, Folr2, Fpr2, Gadd45g, Gbp2b, Gdf15, Gimap9, Gja4, Gm10762, Gm3579,
GM3601, Gm4354, Gm4793, Gm7969, Gnai1, Gpc1, Gpx3, Grm8, Gsdmd, Gvin1, H2-Aa, H2-Ab1, H2-Ea, H2-Eb1, Hck, Hcst, Hhex, Hmox1, Hsf2bp, Icam1, Ifi211, Ifi27, Ifi27l2a, Ifitm1, Ighg,
Ighg1, Ighg2b, Igkv6-23, Igkv6-25, Igkv8-30, Igkv9-120, Iglc2, Iglc3, Iglv1, Igsf6, Il18bp, Il2rg, Ildr2, Inhba, Irf7, Isyna1, Itgal, Itgb2, Jchain, Jun, Kcnj10, Kcnt2, Kctd12, Kdm8, Klra18,
Krt31, Lcn2, Lgals3, Lgmn, Lilrb4a, LOC100041885, LOC100048499, LOC100505088, LOC433053, Lrtm1, Ltb, Ly6a, Ly6c1, Ly6e, Ly86, Lyz1, Lyz2, Mafb, Meg3, Mfap1a, Mfsd2a, Mgat4b, Mindy4, Mpeg1, Mrc1,
Msn, Mtm1, Mtnr1a, Mustn1, Mylip, Ncmap, Nkg7, Noct, Npr2, Ear2, Oas1a, Obp2a, Olig1, Onecut2, Or2ag2b, Orm2, Orm3, P2ry12, Pcolce2, Pecam1, Per1, Pik3ap1, Pik3r5, Pira1, Pira2,
Pirb, Pla2g12a, Pla2g5, Pla2g7, Pld6, Pldi, Plscr1l1, Pltp, Pnldc1, Pou2af1, Pparg, Ppp1r14a, Proca1, Prtn3, Pgf, Ptx4, Rab30, Raet1a, Rasl10a, Rbm19, Rdh9, Rec114, Reep5, Rev1, Rexo4,
Rpp40, S100a8, S100a9, S1pr5, Sash3, Scara5, Cd36, Scn10a, Sdr9c7, Serpina12, Serpina3g, Serpinb1a, Sgk1, Shd, Siglece, Sirpa, Slc10a2, Slc11a1, Slc15a3, Slc17a5, Slc22a26, Slc22a29, Slc35g1, Slc3a1, Slc40a1,
Slc41a2, Snhg11, Spi1, Srgn, St6gal1, Stbd1, Steap4, Susd1, Tbc1d24, Tbc1d2b, Tbc1d4, Tcaim, Tcp11l2, Tek, Tgtp1, Themis2, Tifa, Timd4, Tlr13, Tmem117, Tmem176a, Tmem176b, Tmem254, Tmem267, Tmem51,
Tmem86a, Tmprss3, Tmsb4x, Tnfsf13, Tollip, Treml4, Trim30d, Trip6, Tspan13, Tyrobp, Unc119, Usp2, Vnn1, Vsig4, Wfdc17, Wfdc2, Zbp1, Zfp445, Zfp979, Zfp991, Zfpm1, Zim2, Znf41-ps

Down-regulated or lower (277):
1700023H06Rik, 2310016G11Rik, 2310040G24Rik, 2610528J11Rik, 2900035I09Rik, 2900064B18Rik, 3110005L24Rik, 3110009E18Rik, 3110035C09Rik, 4930461C15Rik, 4930556M19Rik, 5033403F01Rik, 6330405D24Rik, 9530001P21Rik, 9630013D21Rik, A1cf, A330023F24Rik, Aacs, Aasdh, Ablim3, Abtb2, Acaa1b, Acads, Ackr3, Acly,
Acot1, Acsl3, Acss2, Actr6, Afg2b, Afmid, AI596198, AI662245, AI987944, Akr1d1, Aldh1b1, Angptl8, Appl1, Aqp8, Arhgef3, Arhgef37, Arrdc3, Arsg, Asb5, Asic5, B230114P17Rik, Bach2, Bbc3, BC024137, Bcl6,
Bhmt, Birc5, Bloc1s5, C330018D20Rik, Ca14, Ca5a, Camk1d, Cdh1, Cdh11, Cela1, Cenpc1, Ces2c, Cisd1, Cited2, Cks1b, Cks2, Cnmd, Col1a1, Col1a2, Col3a1, Col4a1, Col5a2, Coq8a, Cry1, Cyp1a2,
Cyp2b10, Cyp2c55, Cyp2j6, Cyp39a1, Cyp4a10, Cyp4a31, Cyp51, Cyp7a1, Cyp8b1, Dancr, Dbt, Dct, Ddc, Ddit4, Degs1l, Dglucy, Dhcr7, Dhdh, Dleu2, Dnase2b, Dph1, Dpt, Drd3, Dusp6, Ect2,
Ehhadh, Elovl2, Elovl6, Enoph1, Ercc6, F11, Fasn, Fdft1, Fmo1, Fos, Frmd4b, Fstl1, G0s2, G6pc1, Gale, Gamt, Rgs16, Gm11266, Gm14434, Gm9790, Gmppb, Got1, Gpm6a, Gsta3, Gstm6,
Gstt3, Gtpbp4, H2ac23, Hcn1, Hectd2os, Hibch, Higd1c, Hjv, Hmgcs1, Hnrnph3, Hsbp1l1, Hsd17b10, Hsd3b2, Hsd3b5, Hsd3b6, Hsf2, Hspa1b, Hyi, Idi1, Ift70a1, Igfbp1, Igfbp5, Il18, Insig1, Jph1,
Junb, Klf10, Lad1, Leng1, Lgalsl, LOC100505161, Lpin1, Lratd2, Lrif1, Lrit2, Lrrc8d, Lss, Lyve1, Mal2, Gck, Mid1ip1, Mki67, Mmachc, Mob3a, Mgat2, Moxd1, Mpst, Mpzl2, Mpzl3, Msmo1,
Mterf2, Mtmr7, Mvd, Myl9, Neat1, Neb, Nfil3, Nnt, Nrep, Id3, Panct2, Pdcl, Pdk1, Pdk4, Pfkfb1, Phkb, Pklr, Pmvk, Pou2af2, Ppp1r3b, Prodh, Prpf3, Prxl2a, Pstpip2, Ptk6,
Rab23, Rassf6, Rdh11, Retsat, Rfc4, Rhag, Rhov, Rnase2a, Rnd1, Rnf103, Ropn1l, Rpa1, Rrm2, Rrp12, Rsrp1, S100a10, S100a6, Sbk1, Sc5d, Scara3, Scd1, Sco2, Serpinh1, Shmt1, Siah2,
Slc22a7, Slc25a31, Slc25a35, Slc2a2, Slc37a4, Slc39a4, Slc45a3, Slc50a1, Spata2l, Spc24, Srsf3, Srsf7, Sucnr1, Sult1b1, Sult1d1, Syvn1, Tcea3, Tceal8, Me1, Thrsp, Tiparp, Tjp3, Tlcd2, Tmem132d, Tmem14a,
Tmem25, Tmem35a, Tmt1a2, Tmt1a3, Tppp, Tsc22d3, Ttc39c, Tuba1a, Uap1, Upp2, Usp38, Vim, Vsig1, Vwc2l, Wdfy1, Wdr3, Wfs1, Ypel2, Zbed4, Zfp11, Zfp229, Zfp438, Zfp518a, Zfp53, Zfp9,
Zfp960, Zfyve21

Study: GSE20426
